Perturbed factor: ARNT (DataSet_01_240)
Species: Homo sapiens
Database: KnockTF
Method: differential expression after knockdown or knockout of a transcription factor or cofactor; direction is not given

Most changed genes, in the source's order (500):
CHCHD2 DPEP3 EOMES DNER SLC17A6 HES5 PTX3 NR2F1 RSPO3 GREM1 DCT HPGD STMN2 ILDR2 HHEX HLA-DPB2 COL11A1 NHLH2 KCNK12 RTN1 LHX2 ZNF829 BMPR1B VGLL3 FAM20A
PLAGL1 NEUROD1 FZD10 DACH1 PAX6 KCNC1 AMBN B3GALNT1 DCX LIX1L HAND1 TAGLN3 LRRN3 NHLH1 DKK1 ASTN1 APOBEC3B TMEM154 SCGB3A2 LMO3 CDH2 FAT4 PMAIP1 CXCR4 POU5F1P3
GPM6A POU3F2 WNT5B CRABP1 ZBTB16 GABRP UTF1 VTCN1 PRSS12 SCN4B NAV3 ISL1 ADM LRRC55 LCP1 POU5F1P4 MAP2 KLHDC8A FST SLITRK1 SORBS2 ABCG2 PRR15 IRAK2 CCNA1
EXPH5 TMEM132C SOX1 RCSD1 GNG11 PENK MECOM CYP11A1 RARRES2 SOX7 APCDD1 C11orf96 DMRTA2 IDO1 EPAS1 KCNK1 RORB MAB21L2 AFP HSPA2 CCBE1 FABP7 FHOD3 SPINK5 TCEAL7
MICB CTSF ACADSB NCALD EMX2OS PROCR CFAP95 SYTL2 SLITRK5 BAMBI GPR160 POU5F1B TFAP2C TPPP3 TMCC3 DPYSL5 GSTO1 VIM IRX1 NSG2 STMN4 MAP6 NFE2L3 ST6GAL2 JAM2
ENPP2 L1TD1 NPTX1 LIMCH1 PLEKHG1 MIAT ODC1 SIX6 SLC1A2 KCNJ2 PDE10A SERPINB9 FBN1 PRSS8 CTNND2 RNF175 EPHA7 CDH11 FGFBP3 CNRIP1 ZNF280B C5 SOX3 PLA2G2A LCK
PARM1 DACT1 RAB25 C3 BAALC QPCT PRRT2 PHYHIPL PDZD2 TMEM54 PCSK1 BMP2 CD55 NLGN1 SYNPR FLT1 GRHL1 SLCO1A2 DYNC1I1 NANOG TC2N CNTN2 RAB37 LDHD BST2
RGS5 VEPH1 SPOCK1 ANXA3 ACVR1C SNAP25 RAB33A ATP1A2 RSPO1 KLHDC8B ZNF273 ZNF350 ST8SIA2 DAPL1 NSD2 AKR1C3 GSTT2 ARHGAP18 ANXA9 NCAN ACTA2 ZFHX4 ARNT2 HOXD1 ESRP1
NMI LHFPL6 C6orf141 TTYH1 PTPRN2 COL14A1 TSPAN11 KLF5 KCNK10 CRLF1 UGT8 TRAF3IP2 PLAAT5 ZNF681 CORO2A COBL ZNF107 MN1 PHLDA1 SLC2A13 PCP4 HACD4 TMC5 NID2 CDH6
CD19 CCDC160 STK31 ZSCAN10 GARIN5A PRSS35 SMTNL2 RFTN1 MYCT1 ELF3 SCUBE2 GALNT6 SMPD3 WNT5A FBXO2 PAK3 KITLG CXCL12 GNAZ HEY1 FGB IRAK1BP1 FOXO1 EPCAM MAMDC2
SMAD7 AP1M2 TMEM169 MEGF9 DPPA2 CYP2S1 PLPP2 KLK8 KLF4 NACAD ARHGAP42 ADORA2B APOBEC3C CRYBG1 ATL1 CCDC69 TBXT SORCS1 LRATD1 PPARG RD3 RIPOR2 WDR72 SNAP91 TRH
SLCO4C1 ZFP42 F2RL1 GPRC5A RSPH9 FGD5 CSPG5 ACP3 ABAT PIWIL4 NELL2 PRSS33 KRTCAP3 GALNT3 DUSP4 ZIC1 BMP5 TOX2 FRZB FSD1L NLGN4X GRIN2D TMPRSS4 ADAMTS15 TRIM6
LRRC17 ARK2C ADAMTSL4 PCDH9 ELF4 SYT17 SH3BP5 EPHA2 RGS2 LRRC4 STAC DLX4 LPL CRB2 POU4F1 MAP1A SLCO2A1 CAPG EPDR1 ABCB4 CDIN1 CTBS DPY19L2 KLK10 SOX6
NETO2 PLAAT3 CDH3 GEM SMAGP FHL1 ELAVL2 ZNF117 FOXG1 TNFSF9 BHLHE22 RGN RB1 CFAP20DC SGPP1 STOM SLC16A5 UAP1L1 PPFIBP2 APOB SLN TMPRSS11E SYT4 SP140L CCNE2
RASEF CDH1 OLFML3 LOC728392 PTGR2 PLPPR1 YPEL4 FOXH1 KCNG3 MDFIC PSMB8 LMO2 SCD5 EEIG2 SPAG4 NRXN2 EZR NEFH SDC1 POLD4 CEBPA TDRD12 PCDH7 DLG2 COL9A1
SCCPDH CCDC3 POLR3G KLRG2 B3GNT2 PPP1R14C USP28 RGMB DNMT3B BHLHE40 PDGFA VWDE IGFBP7 COL6A3 DCAF12L2 TLCD4 TRHDE PCSK1N SVOPL FAM181A FBXO15 MIR9-1HG REEP1 KCNS3 SPIN4
TBX3 GFRA1 RBM24 USP53 TMEM117 ITGB8 MT1E HDAC9 SLC67A1 NEFL USP43 SACK1F FAS ARHGAP29 SORL1 SELENOP CLDN7 PKP3 SLC6A15 MBOAT1 PRSS23 DRD4 GSTO2 LOC441204 GATA3
WNT7B ZNF600 NAV1 CTSH TMC4 HSD17B11 FUT4 PKIB STEAP3 PLOD2 ASXL3 CORO2B ESYT2 PTPN6 ADGRG6 KRT10-AS1 PAM ELAC1 DTX4 ZHX1 TAL2 MYO6 OPCML BTBD3 SARM1
PLPP1 ENPP1 SACK1B IZUMO2 PLEKHA2 TMEFF2 FZD1 MAL2 CCKBR NRG3 SLC7A2 BTBD17 TTR ELAVL3 BORCS7 LAMC2 TLCD2 CELSR2 PEAR1 UHRF1 NR4A2 LAMB1 FZD2 MEX3B CTNNA3
PROC ITPR2 STYK1 WIPI1 ADGRL3 SDC4 GAP43 EFNA1 UPK2 DNAJC12 MARVELD3 MDH1B EGFL6 MYH6 APLNR TRNP1 GBGT1 SETBP1 VENTX CFL2 ACOXL BMP4 C1GALT1 JAZF1 GPX7
